# SULT4A1

Organism: Homo sapiens
Source: CM4AI KOLF21J CRISPRi Gene Perturbation Atlas, Harmonizome

Up-regulated genes (220):
ACOT1, ALLC, ATP11B, ATP9A, ATXN1L, BARX2, BNIP3, BTK, C10orf105, C22orf31, C2orf66, C8orf74, CACNB2, CAPS, CC2D2B, CCDC195, CCR6, CCSER1, CD22, CDC14B, CDHR5, CERS6, CFAP206, CFB, CHRND,
CHRNG, CILP2, CIMIP2B, CLDN34, CLIC5, COL18A1, COL6A5, CRYAA, CTNNA3, CXCL16, CXCR4, CYP26A1, CYP4A22, DACT3, DMP1, DNAJC30, DRC1, DYRK4, EBNA1BP2, EDDM3B, FADS6, FAM177B, FCMR, FGF6, FGR,
FHL3, FOXC1, FOXJ1, FOXO3, FSCN2, FUZ, GAD2, GCOM1, GGACT, GIMAP4, GJA3, GLB1L2, GLRX5, GP2, GPR26, GPR35, GPR83, GPR85, GPRASP1, H2BC10, H3-5, HLA-DOB, HS3ST3B1, HSPA1L, IGFBP1,
IGIP, IL2RB, INSRR, ITLN2, ITPKB, KCNK13, KIAA1958, KIF19, KIF4B, KLHDC8A, KRT13, LGSN, LIPH, LMX1A, LOC124902436, LRRC36, LRRC56, LTB4R2, LY6G6C, LYVE1, MAGEA12, MAP1LC3A, MAP3K19, MAPRE1, MEGF10,
MFSD12, MICALL2, MRLN, MROH5, MRPL39, MRS2, MSANTD3, MYH13, MYH6, MYO1G, MYOT, NANOGNB, NOG, NPAP1, NPC1L1, NPIPA8, NR5A1, NRSN1, NTF4, NUCKS1, NUP35, OLAH, OR2T8, OR51M1, P2RX1,
PADI4, PAX6, PCDH20, PDCD6IP, PDCL2, PFN1, PGK1, PIK3R6, PLA2G5, PNMA8B, PPM1H, PRELP, PRICKLE4, PRTN3, PSMB4, PSMB7, PTMA, RARRES2, RASAL3, RBM43, RBMXL3, RBP4, RGCC, RHBDD2, RHOJ,
RIIAD1, RNASEH1, RNF166, RPL41, RPS11, RPS4X, SCGB1A1, SELENOH, SERPINB4, SH2D6, SIL1, SKOR2, SLC10A5, SLC25A41, SLC31A2, SLC34A1, SLC38A11, SLC6A3, SLC9A3, SOD3, SOST, SPATA46, SPPL2B, SRRM5, STKLD1,
STPG2, STPG3, SYT5, TBX10, TDRD6, TEKT2, TEX101, TEX19, TF, THAP4, TLR1, TMA7B, TMEM100, TMEM208, TMEM235, TMEM267, TMPRSS11A, TMPRSS12, TMPRSS3, TOPAZ1, TOPORS, TPMT, TRH, TRMU, TRPM8,
TTC24, TTLL12, U2AF1, UBE2J2, UBL4A, UCP1, UGT2B7, UNC119B, UNC45B, USP26, USP53, WDR64, WFDC5, WNT2B, XCR1, ZC2HC1B, ZG16B, ZNF534, ZNF664, ZNF843
